Organism: Homo sapiens
Source: Enrichr library LINCS L1000 Chem Pert
Set type: genes differentially expressed after treatment with a drug or compound
Resource: https://clue.io/

Up-regulated or higher (52):
- ACSBG1 (acyl-CoA synthetase bubblegum family member 1)
- ADAM17 (ADAM metallopeptidase domain 17)
- ADRB3 (adrenoceptor beta 3)
- AFF1 (ALF transcription elongation factor 1)
- AKAP9 (A-kinase anchoring protein 9)
- APIP (APAF1 interacting protein)
- ARID1A (AT-rich interaction domain 1A)
- ASIC2 (acid sensing ion channel subunit 2)
- ASPH (aspartate beta-hydroxylase)
- ATF1 (activating transcription factor 1)
- ATF7IP (activating transcription factor 7 interacting protein)
- ATP13A1 (ATPase 13A1)
- ATXN2L (ataxin 2 like)
- BTD (biotinidase)
- CALHM2 (calcium homeostasis modulator family member 2)
- CANX (calnexin)
- CARMIL1 (capping protein regulator and myosin 1 linker 1)
- CASP1 (caspase 1)
- CCDC25 (coiled-coil domain containing 25)
- CCNH (cyclin H)
- CDC14B (cell division cycle 14B)
- CDC5L (cell division cycle 5 like)
- CHMP3 (charged multivesicular body protein 3)
- CHMP4A (charged multivesicular body protein 4A)
- CLCA2 (chloride channel accessory 2)
- COPZ1 (coat protein complex I subunit zeta 1)
- CRY2 (cryptochrome circadian regulator 2)
- CRYGC (crystallin gamma C)
- CXCR3 (C-X-C motif chemokine receptor 3)
- CYLD (CYLD lysine 63 deubiquitinase)
- DCAF11 (DDB1 and CUL4 associated factor 11)
- DHRS2 (dehydrogenase/reductase 2)
- DLGAP4 (DLG associated protein 4)
- DNAH3 (dynein axonemal heavy chain 3)
- DRAM1 (DNA damage regulated autophagy modulator 1)
- FNDC4 (fibronectin type III domain containing 4)
- GAR1 (GAR1 ribonucleoprotein)
- HHEX (hematopoietically expressed homeobox)
- HNRNPH3 (heterogeneous nuclear ribonucleoprotein H3)
- IL22RA1 (interleukin 22 receptor subunit alpha 1)
- IL27RA (interleukin 27 receptor subunit alpha)
- KDSR (3-ketodihydrosphingosine reductase)
- MMP1 (matrix metallopeptidase 1)
- MPC2 (mitochondrial pyruvate carrier 2)
- PKP3 (plakophilin 3)
- PPP1R14B (protein phosphatase 1 regulatory inhibitor subunit 14B)
- PRKAR1B (protein kinase cAMP-dependent type I regulatory subunit beta)
- RAC2 (Rac family small GTPase 2)
- RETREG2 (reticulophagy regulator family member 2)
- REX1BD (required for excision 1-B domain containing)
- SHC1 (SHC adaptor protein 1)
- ST3GAL5 (ST3 beta-galactoside alpha-2,3-sialyltransferase 5)

Down-regulated or lower (21):
ACSF2, ASB4, CAPG, CCDC15, CCDC30, DDX19A, ENDOU, HTR2C, HTR3A, IQSEC3, JADE2, KCNMA1, KIAA0319L, LMX1B, MTCL1, TPI1, ZNF787, ZNHIT3, ZWINT, ZXDB, ZXDC

Gene set: CPC019 A375 6H-BRD-K61105081-10.0
